Organism: Homo sapiens
Source: Harmonizome dataset LINCS L1000 CMAP Signatures of Differentially Expressed Genes for Small Molecules
Set type: small molecule perturbation
Association: gene-small molecule associations by differential expression of gene following small molecule perturbation
Measurement: gene expression by L1000 assay

Increased expression (73):
- 1060P11.3
- ACOT7 (acyl-CoA thioesterase 7)
- ADGRE5 (adhesion G protein-coupled receptor E5)
- ALDOC (aldolase, fructose-bisphosphate C)
- C14orf132 (chromosome 14 open reading frame 132)
- CALM1 (calmodulin 1)
- CAP1 (cyclase associated actin cytoskeleton regulatory protein 1)
- CCND3 (cyclin D3)
- CEMIP (cell migration inducing hyaluronidase 1)
- CHMP1B (charged multivesicular body protein 1B)
- DGKA (diacylglycerol kinase alpha)
- DHRS2 (dehydrogenase/reductase 2)
- DNAJB1 (DnaJ heat shock protein family (Hsp40) member B1)
- EZR (ezrin)
- FAM117A (family with sequence similarity 117 member A)
- FAM171A1 (family with sequence similarity 171 member A1)
- FOXO4 (forkhead box O4)
- GATA6 (GATA binding protein 6)
- GLRX (glutaredoxin)
- GNAI2 (G protein subunit alpha i2)
- GRK5 (G protein-coupled receptor kinase 5)
- GSTA4 (glutathione S-transferase alpha 4)
- HECA (HECA ribonucleoprotein granule regulator)
- IFT57 (intraflagellar transport 57)
- IGFBP5 (insulin like growth factor binding protein 5)
- IL2RG (interleukin 2 receptor subunit gamma)
- INA (internexin neuronal intermediate filament protein alpha)
- INSIG1 (insulin induced gene 1)
- ITM2A (integral membrane protein 2A)
- KATNB1 (katanin regulatory subunit B1)
- KCNK3 (potassium two pore domain channel subfamily K member 3)
- KCTD5 (potassium channel tetramerization domain containing 5)
- KIF5C (kinesin family member 5C)
- LCK (LCK proto-oncogene, Src family tyrosine kinase)
- LPIN1 (lipin 1)
- MAP1LC3B (microtubule associated protein 1 light chain 3 beta)
- MGST3 (microsomal glutathione S-transferase 3)
- MLF1 (myeloid leukemia factor 1)
- MXRA7 (matrix remodeling associated 7)
- NCAM1 (neural cell adhesion molecule 1)
- NDRG1 (N-myc downstream regulated 1)
- NLRP2 (NLR family pyrin domain containing 2)
- NMT2 (N-myristoyltransferase 2)
- NPC1 (NPC intracellular cholesterol transporter 1)
- PBXIP1 (PBX homeobox interacting protein 1)
- PCSK5 (proprotein convertase subtilisin/kexin type 5)
- PDE6D (phosphodiesterase 6D)
- PIK3CD (phosphatidylinositol-4,5-bisphosphate 3-kinase catalytic subunit delta)
- PLA2G15 (phospholipase A2 group XV)
- PRKCA (protein kinase C alpha)
- PRUNE2 (prune homolog 2 with BCH domain)
- RAB11FIP1 (RAB11 family interacting protein 1)
- RAD9A (RAD9 checkpoint clamp component A)
- RIMS3 (regulating synaptic membrane exocytosis 3)
- ROGDI (rogdi atypical leucine zipper)
- SCPEP1 (serine carboxypeptidase 1)
- SEPTIN6 (septin 6)
- SLC1A1 (solute carrier family 1 member 1)
- SLC2A3 (solute carrier family 2 member 3)
- SLC2A6 (solute carrier family 2 member 6)
- STXBP1 (syntaxin binding protein 1)
- TAX1BP1 (Tax1 binding protein 1)
- TIPARP (TCDD inducible poly(ADP-ribose) polymerase)
- TKTL1 (transketolase like 1)
- TMSB15A (thymosin beta 15A)
- TNFAIP3 (TNF alpha induced protein 3)
- TNS1 (tensin 1)
- TSPAN7 (tetraspanin 7)
- TXNIP (thioredoxin interacting protein)
- VAMP1 (vesicle associated membrane protein 1)
- WDTC1 (WD and tetratricopeptide repeats 1)
- WNT5A (Wnt family member 5A)
- YPEL5 (yippee like 5)

Decreased expression (63):
GABPB1 ATF5 DUT TYMS TTC39A GPM6B PARP2 KRT14 CRYAB ESR1 KEAP1 LY6E MLPH TCERG1 TACSTD2 SUMO3 BCAS3 NUP62 PUF60 VBP1 COMT CD58 ZHX2 PGLS NPY1R
GATA3 IGF1R GTPBP8 KRT5 GTF3A ZBTB20 ZMYND8 LMNB1 ATF1 KPNB1 NBN PDGFA MTMR1 TRIP6 SPDEF MRPS30 AK4 EXOSC8 KRT6B USP22 GRWD1 TPBG TP53 OBSL1 XBP1
MYC ANP32B NRIP1 C2CD5 VOPP1 CCND1 SPRY2 ECPAS GALNT7 SUV39H1 NDUFA13 PRR7 RCN1

Set: BRD-K56957086_-666_MCF7_6.0_h_10.0_um
